# Arsenic-Induced Histone H3 Displaces GSE135637 4

Organism: Homo sapiens
Source: Enrichr library RNAseq Automatic GEO Signatures Human
Set type: genes differentially expressed between conditions of a GEO RNA-seq study

Up-regulated or higher (250):
PRSS23, MMP14, STAT1, BORA, PARP9, HSPH1, MTMR6, SLC38A2, IFIH1, SP110, PLPP3, TGFBR1, NUP155, SPRY4, ZNF711, DNER, GPNMB, PLSCR1, OAS3, TCEA1P2, IL7R, GMFB, MX2, ITCH, XAF1,
DTX3L, IGFBP7, SAMHD1, BOLA1, IARS1, PARP14, ANGPTL4, KRT19, F3, IL6, CDH11, LHFPL2, CKAP2, TSC22D1, EYA2, USP12, COL5A1, GYPC, NR3C1, IL24, LAMC1, LNPEP, MDM2, SOAT1, GDF15,
EPHA2, LRCH2, SLF2, MT-CO1, EPAS1, AJUBA, RND3, SLC30A1, ITGB3, NCAM1, LAMB3, DDX60, ADGRL2, DDX60L, AXL, MTND2P28, MAP1B, NT5E, ANKRD1, TAOK1, AC008522.1, CAMSAP2, SLC3A2, THBD, EDIL3,
EFNA5, MCAM, RAPH1, IFIT5, PLCXD2, DYSF, MXRA5, FAM13B, PTX3, TRIM14, CD274, KLF10, F2R, SLFN5, DOCK2, PROSER1, USP18, EIF5, IPO11, DNAJC3, CPLANE1, FNDC3A, OAS1, SLC12A7, DCBLD2,
DUSP4, LITAF, FABP5, OAS2, VWA1, NDST1, NCKAP1, SPINT2, SESN2, MTMR2, ZC3HAV1, IFIT2, APOL6, IFI27, ISG15, TXNIP, SAMD9L, RSAD2, MTRNR2L12, NRP1, EFEMP1, GALNT3, CADM3, COL5A2, ACKR3,
TRIB3, TGM2, TM9SF2, EPSTI1, NPC1, EMB, DKK3, PDP1, IRX2, CYP1B1, SNX19, THBS2, CCDC85C, SMG7, TRPC4, IFIT3, TNFAIP3, ITGA3, MTND4P24, TGFBI, NNT, THBS1, IFIT1, LRATD2, FN1,
EYA4, ARHGEF28, EGFR, SERPINE2, EMC1, G0S2, RIGI, SUSD5, CCL5, FLRT2, SEL1L, MGMT, ERAP1, SFRP1, ZC3H12C, SPOCK1, BMPER, IFI44L, COCH, SDC4, CCBE1, CD44, HEXB, FHIP2A, MICAL2,
TLR4, CD55, PAPPA, FAM20C, TFRC, NBPF14, SYK, CANX, SULF2, GRB10, CCND1, BZW1, HECTD1, GREM1, PCDHGB5, B4GALT5, ADAMTS12, BLOC1S5-TXNDC5, IFITM1, OGFRL1, MT-ND4L, ITGA6, ZNFX1, COL11A1, OSBPL3,
HERC6, ELF1, FAT3, PHLDA1, SERP2, PTGES, PHF20, SLC7A11, LRRK1, TNPO1, IFI44, NBPF10, SATB1, HTRA1, IL6ST, SRGN, STC2, PLAU, SLC7A5, OASL, ARFGEF2, PDE1C, FBXO28, PSG5, GNA13,
IFI6, COL8A1, RALGAPB, MX1, KLF4, TGFB2, CD24, PELI2, ITGA4, CAV1, ITM2A, FGF2, ABL2, TMTC1, KPNA3, HSPA5, DDX3Y, FNIP1, ENC1, RGMB, TNC, RC3H2, HERC5, NTN4, IRS1

Down-regulated or lower (250):
ABCA7, ABTB1, ACADVL, ACSF2, ADAM33, ADAMTS7, ADD2, ADGRB2, ADGRL1, AGAP2, AKR1C3, ALKBH6, AMH, ANKRD13B, ARHGEF25, ARL2-SNX15, ARRB2, ARVCF, ASIC3, ASS1, ATG16L2, B4GALNT1, BACC1, BCAM, BLOC1S1,
BOLA2, BOLA2B, BRICD5, BRSK2, BTBD2, C14orf39, C1QL1, C1QL4, C1R, C21orf58, C3, CBX2, CCDC124, CCDC61, CCHCR1, CCL2, CCNL2, CD151, CDC37, CDK5RAP3, CDKN2A, CEBPD, CENPT, CEP131, CFB,
CHAF1A, CHTF18, CIMIP2A, CLASRP, CLSTN3, CLU, CNTROB, COL1A1, COL6A2, CORO6, CRIP2, CSNK1G2, CSRP2, CTB-50L17.10, DBNDD1, DDAH2, DDX11, DEPP1, DLX4, DMAP1, DMPK, DVL2, EBF4, ECHDC2, EFNB3,
EGFL7, EGR1, EHBP1L1, ENGASE, EPS8L2, FADS2, FADS3, FAHD2A, FAM171A2, FAM229A, FAM89B, FASN, FBL, FER1L4, FGFR4, FOS, FOSB, GABBR1, GAMT, GATD1, GFPT2, GNG7, GPR162, GS1-21A4.2, GSDMB,
GSDMD, H1-0, H1-10, H2AJ, HAPLN3, HCFC1R1, HDAC5, HES4, HEXD, HMG20B, HMGN3, IER2, IL32, INAFM1, INF2, INSIG1, ISYNA1, JSRP1, JUNB, JUND, KCP, KIFC2, KIRREL3, KMT5C, KNOP1,
KRI1, LENG8, LIG1, LLGL2, LRRC45, LTBP4, MACROD1, MAN2C1, MANF, MAP7D1, MAPK8IP1, MARCKSL1, MC1R, MEIS3, MICAL1, MICALL2, MIF, MINK1, MMACHC, MMP19, MSLN, MTA1, MXD3, MYBBP1A, MYO1D,
MYRF, MZF1, MZT2A, MZT2B, NASP, NBEAL2, NDUFA13, NDUFA2, NICOL1, NISCH, NKX2-1, NLGN2, NLRP1, NPDC1, NRGN, NSUN5P2, OSBPL5, P2RY11, PACS2, PAQR6, PDGFRB, PDZK1IP1, PGGHG, PHYKPL, PIF1,
PILRB, PIR, PLCXD1, PLD2, PLD3, PLEKHG4, PLPP2, PLXNB3, PNPLA2, PODXL2, POLD1, PPFIA3, PPP1R12C, PRDX1, PRR36, PTOV1, RAC3, RECQL4, RHPN1, RING1, RNASEK-C17orf49, RPL17-C18orf32, RPL22L1, RPL36, RPL36A,
RPS8, SAA1, SAA2, SCRN2, SEMA6B, SENP3-EIF4A1, SERF2, SF3A2, SFI1, SGSM2, SGSM3, SH3GLB2, SHF, SLC22A17, SLC25A10, SLC4A11, SLX1B, SMARCD3, SMYD3, SNRNP70, SNX22, SOX12, SPC24, SPEG, SREBF1,
SSBP3, SYNGR3, TAF15, TAF1C, TEDC2, THAP7, TLCD2, TLE2, TMEM158, TMEM256, TMEM52B, TNNT1, TONSL, TRABD, TRIP10, TUBB6, TUBGCP6, U2AF2, WRAP53, XRCC3, YJEFN3, YPEL3, ZNF692, ZNF771, ZNF775

Study: GSE135637
